Organism: Mus musculus
Source: Enrichr library RNAseq Automatic GEO Signatures Mouse
Set type: genes differentially expressed between conditions of a GEO RNA-seq study

Up-regulated or higher (250):
1700084J12Rik, 2310030G06Rik, 6030498E09Rik, 9330159F19Rik, Aass, AC245272.1, Ache, Adamts19, Adgrl3, Adh1, AI593442, Aifm3, Aldh1a3, Alox5ap, Alx4, Angpt1, Aopep, Apcdd1, Hap1, Aplp2, Apoe, Arhgap6, Asb4, Asns, Atp8a1,
Axin2, B4galt5, Bcl2, Bnc2, C3ar1, Ca4, Calhm2, Camk4, Ccnd2, Ccrl2, Cd44, Cdca7, Cdh6, Cdh8, Cdk18, Cdkn1a, Chst12, Clic6, Cnmd, Cnr2, Col23a1, Col25a1, Creg2, Csmd1, Ctsc,
Cul9, Cxcl5, Cyb5b, Cyp26b1, D630039A03Rik, Dach2, Dclk3, Ddx31, Dhrs7b, Dkk1, Dkk2, Dock11, Dok2, Dpp6, Dpysl3, Ehd3, Eloa, Elovl2, Eno1b, Epha4, Esyt3, Etv4, Etv5, Fam219b, Frem1,
Frem2, Fst, Fstl4, Gal, Gfod1, Gfra1, Gjb4, Gm10182, GM10717, Gm11223, Gm13841, Gm15195, Gm20605, Gm4149, Gm4735, Gm5855, Gm5900, Gm6916, Gm7125, Gm7694, Gm8210, Gm9658, Gm9726, Gpc4, Gpnmb,
Gprin3, Grin3a, Gstm1, Gstm2, Gstm7, Gtf3c4, Hdac1-ps, Hecw1, Hmgcll1, Hs3st3b1, Hsbp1l1, Hspa2, Il18, Il1rap, Ism1, Itgal, Jakmip2, Kcnd3, Kcnh7, Kcnk2, Kcnmb2, Kctd12, Kirrel3, Klhl23, Klhl6,
Lef1, Limch1, Lin7a, Lins1, Lix1, Lmo2, Lpxn, Lrp8, Lrrc8d, Lst1, Lypd1, Lypd6, Lyz1, Lzts1, Mafb, Mcoln3, Mgmt, Mgst1, Mndal, Mpeg1, Mpzl3, Msx2, Myo16, Nfam1, Nkd1,
Nme5, Nog, Nos1ap, Notum, Nox4, Npas3, Nppa, Tec, Nrbp2, Nrg1, Nrxn3, Nsf, Oprk1, Optn, Paqr8, Pcp4, Pcp4l1, Pdlim4, Pdzrn4, Pgbd5, Phldb2, Pla2g5, Pla2g7, Plcxd3, Pld4,
Pmaip1, Ppfia2, Ppm1l, Ptger3, Ptp4a2, Ptprj, Pycr1, Rab31, Rab33a, Rab40b, Rac2, Rapgef4, Rnf144b, Rnf149, Rnf43, Rpl34-ps1, Rps6ka1, Rtn4rl1, Rtp4, Runx1, Runx2, Rxfp1, Sbspon, Scn4b, Sema4d,
Serpine2, Sgip1, Shroom2, Shroom3, Skap1, Slc12a9, Slc13a4, Slc66a2, Slc7a8, Slit2, Smpd3, Spata13, St3gal1, St8sia1, Stmn1, Svep1, Syk, Tango2, Tcf7, Tdo2, Tenm2, Thbs4, Themis2, Tiam2, Tlcd4,
Tm4sf1, Tmem132c, Tmem150c, Tnfrsf19, Tollip, Lcp1, Tpbg, Traf3ip3, Trim30a, Trps1, Tshb, Tshz2, Tubb2a, Ubash3b, Vgll4, Wdr7, Wdr93, Wnt2, Zdhhc13, Zfp248, Zfp968, Znhit2, Znrf3, Zpr1, Zw10

Down-regulated or lower (250):
1110002E22Rik, 6430571L13Rik, 6820408C15Rik, 9130008F23Rik, A730049H05Rik, Ablim2, Acot13, Adamts2, Adamts3, Adamts8, Adarb1, Adora2a, Ak9, Akr1b10, Aldh8a1, Alox5, Alox8, Angpt2, Angptl2, Angptl7, Arhgap33, Arhgap36, Atp2a2, Atp2b2, Btbd16,
Cacnb1, Camk2d, Cchcr1, Cckar, Cd34, Cd55, Cdh7, Chmp2b, Clca3a2, Clvs1, Cnst, Coro2b, Crmp1, Cxcl12, Cybrd1, D7Ertd443e, Daam1, Ddr1, Dkk3, Dlk1, Dnajc28, Doc2g, Dsg2, Dtx4, Dusp28,
Duxbl1, Dynlt1b, Dynlt1c, Dynlt1f, Efnb3, Eif1b, Eif4ebp1, Eln, Eno2, Epdr1, Erbb4, Esm1, Ets1, Fas, Fbln5, Fbxo40, Fbxo44, Fgf14, Fhl2, Fig4, Gadd45b, Galnt11, Gbp5, Gls2, Gm10032,
Gm14094, Gm14226, Gm14267, Gm3696, Gm37988, Gm43302, Gm4742, Gm5528, Gm5732, Gm6123, Gm6767, Gm7206, Gm7293, Gm8108, Gm8652, Gm8885, Gm8941, Gm9120, Gm9493, Gnb1, Gnptab, Gp6, Gpc3, Grhl3, Grid2,
Gsto1, Hey1, Hey2, Hjv, Hmgb1-ps3, Hmgb1-ps8, Hmgb1-rs18, Hmgn2, Hoxb4, Hspd1-ps3, Igf1, Il5ra, Inhba, Irx2, Isl1, Kcna5, Kcnab1, Kcne1, Kcne3, Kcnj15, Klhdc4, Klhl38, Klhl41, Letm2, Lgmn,
Lmo3, Lpar3, Lrrc4c, Luzp2, Map3k13, Mb, Mcam, Med18, Mfhas1, Miip, Mmp11, Morn2, mt-Nd3, Mtus2, Mxi1, Ncald, Ncoa4-ps, Nherf2, Ntrk2, Nts, Nupr1, Olfml2b, Osbpl6, Otud1, Padi4,
Pam16l, Parp16, Pcbp3, Pdgfrl, Per3, Pgap4, Plaat3, Plaur, Plce1, Plxna2, Ppa2, Ppef1, Ppp1r1b, Ppp1r3c, Prox1, Prx, Prxl2b, Ptprk, Ptprz1, Pxdn, Rab11b-ps2, Rap1gap2, Rassf9, Rbfox2, Rcan1,
Rdh14, Rerg, Rflnb, Rftn1, Rgs5, Rhbdl3, Ric8a, Rnf182, RP23-277H6.2, Rpl5-ps1, Rpp25, Rps24-ps3, Rpusd4, Rtn2, S100a11, Sbk2, Scn10a, Scn3a, Scn7a, Sema3b, Serf1, Serpina9, Serpini1, Sfrp1, Sfrp2,
Sh3gl3, Sh3yl1, Slc16a4, Slc2a4, Slc5a7, Slitrk4, Smoc2, Snap25, Spa17, Spc25, Spint2, Spock3, St7, St8sia6, Stac2, Stard5, Stmn2, Sulf2, Syndig1, Syt1, Syt4, Tbc1d8, Tceal3, Tesmin, Tfcp2l1,
Them4, Thsd7a, Tinagl1, Tmem119, Tmem181a, Tmem26, Tmem278, Tnnt1, Tox, Tppp, Tsc22d3, Tspan3, Tspyl5, Tub, Ush1c, Vash2, Ywhaq-ps3, Zbtb46, Zbtb7c, Zfp46, Zfp979, Zfp984, Zfp991, Zfp992, Zfp993

Set: Wnt-Mediated Arrhythmogenesis Ventricles Wntgof GSE106506 1
Study: GSE106506
